Niclosamide (olamine)_SK-MEL-2
Homo sapiens, Harmonizome dataset Tahoe Therapeutics Tahoe 100M Perturbation Atlas

Niclosamide (olamine) perturbation in SK-MEL-2 cell line (Tahoe Therapeutics)

Set type: drug perturbation
Association: gene-drug perturbation associations by differential expression of gene following drug perturbation
Measurement: gene expression by RNA-seq

Increased expression (100):
- FN1 (fibronectin 1)
- MSI2 (musashi RNA binding protein 2)
- AKAP12 (A-kinase anchoring protein 12)
- SREBF2 (sterol regulatory element binding transcription factor 2)
- SPTBN1 (spectrin beta, non-erythrocytic 1)
- FMNL2 (formin like 2)
- CHST11 (carbohydrate sulfotransferase 11)
- GOLGA4 (golgin A4)
- IL1RAP (interleukin 1 receptor accessory protein)
- CADM1 (cell adhesion molecule 1)
- INPP5F (inositol polyphosphate-5-phosphatase F)
- SBF2 (SET binding factor 2)
- SFTPA2 (surfactant protein A2)
- KAZN (kazrin, periplakin interacting protein)
- PLEC (plectin)
- LSAMP (limbic system associated membrane protein)
- LINGO2 (leucine rich repeat and Ig domain containing 2)
- FNDC3B (fibronectin type III domain containing 3B)
- HELZ (helicase with zinc finger)
- JMJD1C (jumonji domain containing 1C)
- RBPJ (recombination signal binding protein for immunoglobulin kappa J region)
- ERO1A (endoplasmic reticulum oxidoreductase 1 alpha)
- KMT2E (lysine methyltransferase 2E (inactive))
- NRG3 (neuregulin 3)
- SEPTIN9 (septin 9)
- DIP2C (DIP2 acetate--CoA ligase C (putative))
- PFKFB4 (6-phosphofructo-2-kinase/fructose-2,6-biphosphatase 4)
- FAM13A (family with sequence similarity 13 member A)
- UBE2E2 (ubiquitin conjugating enzyme E2 E2)
- SOX10 (SRY-box transcription factor 10)
- OGA (O-GlcNAcase)
- KMT2C (lysine methyltransferase 2C)
- BRWD3 (bromodomain and WD repeat domain containing 3)
- FTH1 (ferritin heavy chain 1)
- FYN (FYN proto-oncogene, Src family tyrosine kinase)
- RLIM (ring finger protein, LIM domain interacting)
- ESYT2 (extended synaptotagmin 2)
- ITPR1 (inositol 1,4,5-trisphosphate receptor type 1)
- UBA6 (ubiquitin like modifier activating enzyme 6)
- TOB2 (transducer of ERBB2, 2)
- IGFBP3 (insulin like growth factor binding protein 3)
- CABIN1 (calcineurin binding protein 1)
- TTC3 (tetratricopeptide repeat domain 3)
- MMP12 (matrix metallopeptidase 12)
- EGLN1 (egl-9 family hypoxia inducible factor 1)
- YEATS2 (YEATS domain containing 2)
- DENND1A (DENN domain containing 1A)
- UBE2O (ubiquitin conjugating enzyme E2 O)
- ZCCHC7 (zinc finger CCHC-type containing 7)
- FLNA (filamin A)
- CFAP20DC (CFAP20 domain containing)
- FHIT (fragile histidine triad diadenosine triphosphatase)
- FLNB (filamin B)
- CLIP4 (CAP-Gly domain containing linker protein family member 4)
- BIRC6 (baculoviral IAP repeat containing 6)
- KDM5B (lysine demethylase 5B)
- NGLY1 (N-glycanase 1)
- SLC39A11 (solute carrier family 39 member 11)
- RAD51B (RAD51 paralog B)
- EEF2 (eukaryotic translation elongation factor 2)
- CSNK1E (casein kinase 1 epsilon)
- BHLHE40 (basic helix-loop-helix family member e40)
- RERE (arginine-glutamic acid dipeptide repeats)
- ANKRD11 (ankyrin repeat domain 11)
- CSDE1 (cold shock domain containing E1)
- SETD5 (SET domain containing 5)
- CD109 (CD109 molecule)
- SEC24A (SEC24 homolog A, COPII component)
- COPA (coat protein complex I subunit alpha)
- ST6GAL1 (ST6 beta-galactoside alpha-2,6-sialyltransferase 1)
- BACE2 (beta-secretase 2)
- LARS1 (leucyl-tRNA synthetase 1)
- VEGFA (vascular endothelial growth factor A)
- CNIH3 (cornichon family AMPA receptor auxiliary protein 3)
- TNIK (TRAF2 and NCK interacting kinase)
- CTBP2 (C-terminal binding protein 2)
- ATP1A4 (ATPase Na+/K+ transporting subunit alpha 4)
- PPFIBP1 (PPFIB scaffold protein 1)
- EYA1 (EYA transcriptional coactivator and phosphatase 1)
- PHF21A (PHD finger protein 21A)
- SEC31A (SEC31 homolog A, COPII component)
- PTPRM (protein tyrosine phosphatase receptor type M)
- MMP14 (matrix metallopeptidase 14)
- ITGB3 (integrin subunit beta 3)
- CHD1 (chromodomain helicase DNA binding protein 1)
- LCORL (ligand dependent nuclear receptor corepressor like)
- MARK3 (microtubule affinity regulating kinase 3)
- DST (dystonin)
- USP3 (ubiquitin specific peptidase 3)
- SKIC3 (SKI3 subunit of superkiller complex)
- MAML3 (mastermind like transcriptional coactivator 3)
- SRP54 (signal recognition particle 54)
- LRMDA (leucine rich melanocyte differentiation associated)
- DLGAP1 (DLG associated protein 1)
- AGAP1 (ArfGAP with GTPase domain, ankyrin repeat and PH domain 1)
- HPCAL1 (hippocalcin like 1)
- COPB1 (coat protein complex I subunit beta 1)
- ZNF292 (zinc finger protein 292)
- TMF1 (TATA element modulatory factor 1)
- KCNQ5 (potassium voltage-gated channel subfamily Q member 5)

Decreased expression (100):
- VIM (vimentin)
- MT2A (metallothionein 2A)
- ANKRD1 (ankyrin repeat domain 1)
- UBC (ubiquitin C)
- FMN1 (formin 1)
- HSPA5 (heat shock protein family A (Hsp70) member 5)
- HSP90AA1 (heat shock protein 90 alpha family class A member 1)
- GAPDH (glyceraldehyde-3-phosphate dehydrogenase)
- TXNRD1 (thioredoxin reductase 1)
- CXCL8 (C-X-C motif chemokine ligand 8)
- TMSB10 (thymosin beta 10)
- TM4SF1 (transmembrane 4 L six family member 1)
- ENO1 (enolase 1)
- RPS27A (ribosomal protein S27a)
- CD44 (CD44 molecule (IN blood group))
- ICAM1 (intercellular adhesion molecule 1)
- RPL23 (ribosomal protein L23)
- RPS3 (ribosomal protein S3)
- CCND1 (cyclin D1)
- ABL2 (ABL proto-oncogene 2, non-receptor tyrosine kinase)
- CTNNA1 (catenin alpha 1)
- IMMP2L (inner mitochondrial membrane peptidase subunit 2)
- PCBP2 (poly(rC) binding protein 2)
- ANKRD28 (ankyrin repeat domain 28)
- PKM (pyruvate kinase M1/2)
- RPLP1 (ribosomal protein lateral stalk subunit P1)
- HNRNPA2B1 (heterogeneous nuclear ribonucleoprotein A2/B1)
- EMP1 (epithelial membrane protein 1)
- APOD (apolipoprotein D)
- RUNX1 (RUNX family transcription factor 1)
- HDAC9 (histone deacetylase 9)
- POTEF (POTE ankyrin domain family member F)
- DCBLD2 (discoidin, CUB and LCCL domain containing 2)
- IL1RAPL1 (interleukin 1 receptor accessory protein like 1)
- MT1X (metallothionein 1X)
- PLOD2 (procollagen-lysine,2-oxoglutarate 5-dioxygenase 2)
- GBE1 (1,4-alpha-glucan branching enzyme 1)
- NEDD4L (NEDD4 like E3 ubiquitin protein ligase)
- RPS13 (ribosomal protein S13)
- EIF1 (eukaryotic translation initiation factor 1)
- SLC38A1 (solute carrier family 38 member 1)
- RASAL2 (RAS protein activator like 2)
- WWTR1 (WW domain containing transcription regulator 1)
- FTL (ferritin light chain)
- PDE4D (phosphodiesterase 4D)
- VMP1 (vacuole membrane protein 1)
- ZBTB20 (zinc finger and BTB domain containing 20)
- BPTF (bromodomain PHD finger transcription factor)
- NUCKS1 (nuclear casein kinase and cyclin dependent kinase substrate 1)
- ALCAM (activated leukocyte cell adhesion molecule)
- B2M (beta-2-microglobulin)
- RPL31 (ribosomal protein L31)
- ACTN4 (actinin alpha 4)
- HIVEP2 (HIVEP zinc finger 2)
- ERBIN (erbb2 interacting protein)
- IPO7 (importin 7)
- DDX5 (DEAD-box helicase 5)
- IER3 (immediate early response 3)
- RPS8 (ribosomal protein S8)
- IGF2BP2 (insulin like growth factor 2 mRNA binding protein 2)
- SQSTM1 (sequestosome 1)
- PDIA3 (protein disulfide isomerase family A member 3)
- PRRC2C (proline rich coiled-coil 2C)
- DIAPH1 (diaphanous related formin 1)
- TFPI2 (tissue factor pathway inhibitor 2)
- SERPINA3 (serpin family A member 3)
- CTNNB1 (catenin beta 1)
- HSP90B1 (heat shock protein 90 beta family member 1)
- RPS23 (ribosomal protein S23)
- RPLP2 (ribosomal protein lateral stalk subunit P2)
- RPL5 (ribosomal protein L5)
- NAP1L1 (nucleosome assembly protein 1 like 1)
- RACK1 (receptor for activated C kinase 1)
- ARL6IP1 (ARL6 interacting reticulophagy regulator 1)
- FRMD4A (FERM domain containing 4A)
- FRMD5 (FERM domain containing 5)
- NAV2 (neuron navigator 2)
- RPS21 (ribosomal protein S21)
- EPS8 (EGFR pathway substrate 8, signaling adaptor)
- ASAP1 (ArfGAP with SH3 domain, ankyrin repeat and PH domain 1)
- RPL32 (ribosomal protein L32)
- KLF6 (KLF transcription factor 6)
- EXT1 (exostosin glycosyltransferase 1)
- HNRNPH1 (heterogeneous nuclear ribonucleoprotein H1)
- RPL15 (ribosomal protein L15)
- HSPA8 (heat shock protein family A (Hsp70) member 8)
- LRRFIP1 (LRR binding FLII interacting protein 1)
- RTN4 (reticulon 4)
- HSPH1 (heat shock protein family H (Hsp110) member 1)
- IFI16 (interferon gamma inducible protein 16)
- IFI6 (interferon alpha inducible protein 6)
- EXOC6B (exocyst complex component 6B)
- RPL36A (ribosomal protein L36a)
- LDHA (lactate dehydrogenase A)
- FUS (FUS DNA/RNA binding protein)
- CD59 (CD59 molecule (CD59 blood group))
- PNRC1 (proline rich nuclear receptor coactivator 1)
- PARP14 (poly(ADP-ribose) polymerase family member 14)
- PABPC1 (poly(A) binding protein cytoplasmic 1)
- TPT1 (tumor protein, translationally-controlled 1)
